Organism: Homo sapiens
Source: Enrichr library L1000 Kinase and GPCR Perturbations
Set type: genes differentially expressed after knockdown, knockout, mutation or overexpression of the named gene
Resource: https://clue.io/

Up-regulated or higher (300):
ABHD8, ACKR2, ACR, ADAM15, ADAM30, AKIRIN2-AS1, ALLC, ANGPT4, APOL5, AQP6, ARHGEF5, ARPP19, ASB4, ASCC1, ASIC2, ATAD5, ATXN8OS, AVPR1A, AXIN1, BAIAP2L2, BCL9, BRD7P3, BRSK2, BTNL2, BTNL3,
BTRC, C11orf24, CA5BP1, CACFD1, CACNB1, CADM3, CBLB, CCDC71, CCDC87, CCKAR, CDC14A, CDKN2A-AS1, CEACAM21, CEACAM3, CEACAM4, CHRM4, CHRNB3, CHRND, CNNM1, CNNM2, CNOT4, CNPY3, COL19A1, COPS2, COX10,
CRB1, CRHR1, CTAGE11P, CTNS, CXCR4, CYP2C19, DAB1, DBT, DCC, DIAPH2-AS1, DNAH2, DRD2, DSCR4, ECE2, EDA, EEF1G, EPB41, ERCC6L, ERICH1, FAM20B, FAM76A, FAM86C1P, FAM89B, FASLG, FASTKD4,
FBXL18, FBXO38, FGD1, FGF16, FGF23, FGFR4, FOXD2, FOXE3, FOXH1, FOXL1, FOXN1, FOXN3-AS2, FRMD8, FSTL4, FTL, GABRG3, GAPDH, GBX1, GCKR, GDPD5, GFRA4, GJA9, GJB4, GOLGA6A, GP6,
GPATCH4, GPR12, GPR21, GRAP, GRIK4, GRIN1, GRM5, GRM8, GTF2F1, GUCY1A2, H2AC13, H2AC16, H2BC13, H2BC17, H4C4, H4C5, H4C8, HCN4, HEXA-AS1, HHLA1, HINFP, HLA-DRB6, HOXC11, HR44, HTR1A,
HTR1D, IER3, IFNA4, IGHA1, ILRUN, INO80D, INSL6, INTS14, ISG20L2, JMJD6, KANSL3, KCNA6, KCNMB3, KDM4B, KIAA1654, KIR2DS3, KIR3DL1, KIR3DS1, KLHL18, KLHL20, KRT36, KRTAP5-9, LATS1, LCN1, LCOR,
LGI2, LINC00588, LINC01565, LOC100505870, LOC389906, LOC729164, LOC92249, LPAL2, LRIT1, LRP6, LRTM1, LSS, MAP3K19, MAP3K9, MAPK8, MAU2, MC2R, MC3R, MELTF, METTL4, MGAT5, MIER2, MIR600HG, MOS, MPP2,
MPP3, MRGBP, MTERF4, MTMR10, MTNAP1, MUC5B, MYF6, N4BP3, NEK2, NEURL1, NEUROD4, NOS1, NOVA2, NPC1L1, NPFFR1, NPHP1, NPRL3, NPVF, NPY6RP, NTSR1, NUDT7, NUMA1, NUP42, OCM2, OPN1SW,
OR10C1, OR11A1, OR12D3, OR1D2, OR1G1, OR2C1, ORC5, OTOF, PAQR5, PARPBP, PCDHB1, PCDHGA3, PCIF1, PCYT1A, PDE4C, PI4K2A, PIK3C2B, PODNL1, POU2F1, PPARD, PPP1R10, PRKAR1B, PRMT8, PRORP, PRPS1L1,
PYGO1, QSER1, RAB11FIP3, RBM48, RCVRN, RHPN1-AS1, RNF40, RNF8, RPL12, RPL13A, RPL7A, RPL9, RPS14, RPS16, RPS24, RPS3A, RPS4X, RPS6KA6, SAMD4B, SCAND2P, SDC1, SHMT1, SIRT3, SLC25A21, SLC6A5,
SLC8A1, SMAD9, SMG7, SNX13, SNX29, SOCS7, SOX13, SPR, SRF, SSUH2, ST8SIA2, STRN, SUGP1, TAAR5, TAS2R7, TCP11L1, TEX28, TMEM209, TOP3A, TPT1, TRIM13, TRIM62, TRPM8, TTC22, UBC,
UBTF, UBXN1, WASF3, WDR33, WNT6, WSCD2, XCL1, YWHAH-AS1, YY2, ZC4H2, ZER1, ZGPAT, ZMAT4, ZNF154, ZNF235, ZNF3, ZNF324, ZNF408, ZNF480, ZNF592, ZNF668, ZNF8, ZNF821, ZNHIT2, ZSCAN32

Down-regulated or lower (300):
ABCC8 ABCD2 ACSBG1 ACSL6 ADAMTS7 ADCYAP1 ADGRB3 ADGRF1 ADRA1A ADRB1 AGTPBP1 AHI1 AKAP6 AKTIP ALDH7A1 ALDOAP2 AMELY AMOT ANKMY1 ANKRD27 ANKRD34C ANKS1B ANXA2 ASIP ATG10
ATG3 ATP2B3 B4GALT7 BCAP31 BMP8B BTBD7 BTF3P11 BTN2A3P C13ORF41 CABP2 CANT1 CAPN11 CASS4 CCDC181 CCDC28B CCDC85B CCL16 CD47 CDH8 CDKL5 CDY1 CENPO CEP162 CFAP43 CFAP68
CHRNA4 CHRNE CLDN14 CLTA CMA1 CNGB1 CNPY4 CNTNAP1 COQ4 CPSF4 CR1 CRYBG1 CSNK1G1 CT62 CUL9 CYLC1 CYP19A1 CYP2A7P1 CYP2W1 DCAKD DDX4 DELE1 DGCR6L DHRS12 DMP1
DNAH17 DNAJC28 DOP1B EEA1 EEF1AKMT2 EIF4G2 ELAC1 ELOVL6 ENGASE ENOPH1 ENOX1 ENOX2 ENTPD6 EPHA5 EPO FAM224A FER1L4 FHL2 FLJ11292 FLJ11710 FN3K FOCAD FUT5 FUT7 GABARAPL3
GALR1 GALT GATB GBX2 GIPR GNAS GP5 GPR4 GPR68 GRIA3 GRIN2C GRIP1 GRM1 H2AC15 H4C13 H4C6 HABP4 HES2 HFE HGC6.3 HGF HMG20B HNF4A HOXB3 HOXD12
HS3ST3B1 HTR7 HTT HUNK HUWE1 IFNA6 IGSF9B INSL3 INVS IRGC ITGB1 JAKMIP2 KCNJ5 KCNK13 KCNQ3 KCNV2 KIF1C KIF24 KIF25-AS1 KLF17P1 KLHDC2 KRT35 L3MBTL1 LGALS13 LINC02249
LOC100130331 LOC100287590 LOC100288594 LOC100294145 LOC145678 LOC399904 LOC400084 LOC646934 LRRC41 LRRC75B LUZP2 LZTS1 MAP2K5 MCF2 MEF2A MINAR1 MLH3 MROH9 MRPS16 MRTFA MYEF2 MYL10 NAALADL1 NCLN NDUFAF5
NECTIN1 NF2 NGB NKX2-8 NKX6-1 NOP14-AS1 NOP16 NPHP4 NPY2R NRG2 NTN3 NUDT6 OR7E19P OSM OXLD1 PAX3 PAX7 PCDH11X PCDHA10 PCDHA2 PCDHA3 PCDHGB6 PDGFB PDX1 PEX10
PGK2 PHF20L1 PHF7 PHTF1 PIGO PLAA PLAAT2 PLD2 POLG POLL POLR2A POU2F2 PPARA PPIEL PPIP5K1 PPP2R5A PPP3CB PPP4R4 PREX2 PRKN PRO2012 PRSS1 PSIP1 PSPN PTBP1
PURG RAB28 RAI1 RASGRF1 RBM34 RECQL5 RERE RGS12 RGS6 RNLS RPL18 RPL23AP53 RPS15A RPS20 RPS27A RPS28 RRP8 SDHB SEC24D SERGEF SFRP5 SHANK1 SIRT5 SLC11A2 SLC12A4
SLC16A8 SLC4A8 SLC6A11 SLC9A8 SLITRK2 SMARCA2 SMIM2 SOCS3 SPACA1 SPATA1 SPATA31C2 SPATA7 ST3GAL4 STAMBP STAMBPL1 STOML2 STX11 SYMPK SZT2 TACC1 TBC1D29P TCL6 TDRD3 TECPR2 TESK1
TEX41 THAP3 TLE6 TMEM94 TMSB10 TNFRSF10C TNKS TNPO2 TP53AIP1 TRMT9B TRPC7 TTLL5 TTTY2 TUBB7P TXNRD2 TYK2 USP12 UTY VHL VPS53 WDR4 WNT8B ZBP1 ZC3H7B ZXDB

Gene list: CHUK knockdown 96h PC3
